Organism: Homo sapiens
Source: Harmonizome dataset Tahoe Therapeutics Tahoe 100M Perturbation Atlas
Set type: drug perturbation
Association: gene-drug perturbation associations by differential expression of gene following drug perturbation
Measurement: gene expression by RNA-seq

Increased expression (100):
AREG GPRC5A NR4A1 SLC2A1 RPL26 RPS12 PPFIBP1 RPL37A RPS8 EPHA2 HMGA1 ANXA1 RUNX2 RPS3 HSPA8 CD36 EEF1G P4HA1 RPL13A ANLN MGAT5 LDHA HNRNPA1 MKI67 NDRG1
FLOT1 RPL35A RPL6 ANKRD11 FOSL1 PHLDA1 GCLC GOLGA4 EEF2 HSP90AB1 RPS13 RPL23 RPL17-C18orf32 FAT1 RPS29 TXNRD1 GBE1 LRP8 RPS2 CARS1 ENO1 ACTN4 EEF1A1 EGR1 HNRNPA2B1
RPL5 TNFRSF10B PABPC1 AGAP1 ITGB4 GAPDH EDAR NCKAP1 RPL3 SBF2 CENPF PNN SREBF2 LGALS3 RPLP2 RPS27A TBCD ASNS GNPDA1 CD9 YEATS2 DDIT4 MSI2 KDM4B LAMC2
RPL38 RAB6A PSAT1 KLF6 P4HB HSPA9 RPS21 DBF4 RPS23 SQSTM1 RPL21 MYL6 EIF4B ERO1A PTPRF HLA-B PIP5K1A TNIP1 RPL35 BRD4 DLGAP5 PCBP2 RPS15 EIF2S2 PLAUR

Decreased expression (100):
- HSPA5 (heat shock protein family A (Hsp70) member 5)
- CD55 (CD55 molecule (Cromer blood group))
- PTMA (prothymosin alpha)
- HMGA2 (high mobility group AT-hook 2)
- IER3 (immediate early response 3)
- RPLP1 (ribosomal protein lateral stalk subunit P1)
- LMO7 (LIM domain 7)
- RAD51B (RAD51 paralog B)
- IMMP2L (inner mitochondrial membrane peptidase subunit 2)
- RPS24 (ribosomal protein S24)
- RBM25 (RNA binding motif protein 25)
- HSP90AA1 (heat shock protein 90 alpha family class A member 1)
- RAB10 (RAB10, member RAS oncogene family)
- YWHAZ (tyrosine 3-monooxygenase/tryptophan 5-monooxygenase activation protein zeta)
- HSPD1 (heat shock protein family D (Hsp60) member 1)
- DCBLD2 (discoidin, CUB and LCCL domain containing 2)
- VCL (vinculin)
- RPS4X (ribosomal protein S4 X-linked)
- EZR (ezrin)
- TMSB10 (thymosin beta 10)
- RPLP0 (ribosomal protein lateral stalk subunit P0)
- KITLG (KIT ligand)
- NPM1 (nucleophosmin 1)
- RCOR1 (REST corepressor 1)
- SCD (stearoyl-CoA desaturase)
- RSL1D1 (ribosomal L1 domain containing 1)
- PKM (pyruvate kinase M1/2)
- CALM1 (calmodulin 1)
- NCEH1 (neutral cholesterol ester hydrolase 1)
- OXR1 (oxidation resistance 1)
- JMJD1C (jumonji domain containing 1C)
- NAALADL2 (N-acetylated alpha-linked acidic dipeptidase like 2)
- RPS6 (ribosomal protein S6)
- TAF1D (TATA-box binding protein associated factor, RNA polymerase I subunit D)
- SLC12A2 (solute carrier family 12 member 2)
- PHF3 (PHD finger protein 3)
- MTAP (methylthioadenosine phosphorylase)
- PRKDC (protein kinase, DNA-activated, catalytic subunit)
- CDK13 (cyclin dependent kinase 13)
- HSP90B1 (heat shock protein 90 beta family member 1)
- S100A10 (S100 calcium binding protein A10)
- ZSWIM6 (zinc finger SWIM-type containing 6)
- GPHN (gephyrin)
- DOCK5 (dedicator of cytokinesis 5)
- MED13 (mediator complex subunit 13)
- SETD5 (SET domain containing 5)
- DYRK1A (dual specificity tyrosine phosphorylation regulated kinase 1A)
- FAF1 (Fas associated factor 1)
- EIF4G3 (eukaryotic translation initiation factor 4 gamma 3)
- UBE2D3 (ubiquitin conjugating enzyme E2 D3)
- USP9X (ubiquitin specific peptidase 9 X-linked)
- TRA2A (transformer 2 alpha homolog)
- HDAC2 (histone deacetylase 2)
- RABGEF1 (RAB guanine nucleotide exchange factor 1)
- PDLIM5 (PDZ and LIM domain 5)
- NFE2L2 (NFE2 like bZIP transcription factor 2)
- TJP1 (tight junction protein 1)
- SGPP2 (sphingosine-1-phosphate phosphatase 2)
- SLC25A36 (solute carrier family 25 member 36)
- XPO1 (exportin 1)
- PHF14 (PHD finger protein 14)
- VTI1A (vesicle transport through interaction with t-SNAREs 1A)
- PDIA3 (protein disulfide isomerase family A member 3)
- TENM3 (teneurin transmembrane protein 3)
- EGFR (epidermal growth factor receptor)
- OXSR1 (oxidative stress responsive kinase 1)
- RALGPS2 (Ral GEF with PH domain and SH3 binding motif 2)
- TAX1BP1 (Tax1 binding protein 1)
- SERINC5 (serine incorporator 5)
- CCT4 (chaperonin containing TCP1 subunit 4)
- ALCAM (activated leukocyte cell adhesion molecule)
- PNRC1 (proline rich nuclear receptor coactivator 1)
- GNAS (GNAS complex locus)
- GLG1 (golgi glycoprotein 1)
- TNS3 (tensin 3)
- FHIT (fragile histidine triad diadenosine triphosphatase)
- KHDRBS1 (KH RNA binding domain containing, signal transduction associated 1)
- ITGB1 (integrin subunit beta 1)
- TUT4 (terminal uridylyl transferase 4)
- HNRNPC (heterogeneous nuclear ribonucleoprotein C)
- HERC4 (HECT and RLD domain containing E3 ubiquitin protein ligase 4)
- RBM6 (RNA binding motif protein 6)
- ZNF207 (zinc finger protein 207)
- SMAD3 (SMAD family member 3)
- VWA8 (von Willebrand factor A domain containing 8)
- GARS1 (glycyl-tRNA synthetase 1)
- TNPO1 (transportin 1)
- SKAP1 (src kinase associated phosphoprotein 1)
- BRAF (B-Raf proto-oncogene, serine/threonine kinase)
- ZFP36L1 (ZFP36 like 1 zinc finger CCCH-type)
- SEPTIN11 (septin 11)
- SLCO1B3 (solute carrier organic anion transporter family member 1B3)
- SLC4A7 (solute carrier family 4 member 7)
- ZFC3H1 (zinc finger C3H1-type containing)
- ARIH1 (ariadne RBR E3 ubiquitin protein ligase 1)
- HNRNPU (heterogeneous nuclear ribonucleoprotein U)
- BICD1 (BICD cargo adaptor 1)
- MATR3 (matrin 3)
- ANKRD17 (ankyrin repeat domain 17)
- IPO7 (importin 7)

Set: Almonertinib (mesylate)_SW48
Almonertinib (mesylate) perturbation in SW48 cell line (Tahoe Therapeutics)
